Experiment: MYC KD HUMAN GSE57538 CREEDSID GENE 1753 UP
Species: Homo sapiens
Database: ChEA3 benchmark signatures
Content: genes that go up after a single transcription factor is knocked out, knocked down or overexpressed (GEO study)

Genes (265):
MAP4K3, ALCAM, HLA-B, LIMCH1, CCL2, FAT4, SERPINE1, MIR214, SLC2A3, SAMD11, PPP1R36, IL18R1, CDH2, MTUS1, CLDN12, ELN, RERG, PEAR1, ANKRD6, BDNF, CSRNP1, ATP1B1, INAFM2, PEG10, LINC00312,
CORIN, PALM, MFSD2B, PARM1, DYNLRB2, KIF3A, ZNF204P, ENO2, GARRE1, EDIL3, DCHS1, LRCH2, RAB3B, SLC12A8, MBOAT2, ADRA2A, EMB, ITM2C, EGR1, CRLF1, DDR1, TNFSF10, RAB15, PLCB4, TMEM255A,
ERP44, ITGBL1, INHBA, TENM2, PRR15, PAPLN, ZFHX4-AS1, TMEM87B, GIPC2, COL4A4, EPHA2, GPRC5A, DNAAF4, ATL1, PF4V1, RAB36, OMD, ANKRD52, FBLN5, NCOA3, GXYLT1, SLC26A11, KCNJ6, RHEBL1, CYB561D1,
TET1, CERS6, EVA1A, MIR210HG, SMAD9, ITGA6, NRIP3, WDR54, TLR4, HLA-F, FKBP1B, KRT18, STC2, AEBP1, PLAG1, POM121L8P, NEGR1, SENP2, MATN3, SHTN1, HAS1, BEX2, KCNJ15, PTPRN2, EFHD1,
PLPP4, FAT3, FAM131B, PODXL, MGARP, NRXN3, FBXL2, IER3, PLAU, LIMS2, FST, SLC31A2, DNER, RASA2, PIP4K2C, ZDBF2, JADE1, REEP4, RAB39B, MINDY2, CMTM8, FOXQ1, TNFRSF10D, SMIM43, NAP1L3,
PLAT, SIPA1L1, EGR2, TNFRSF12A, CBX7, DSP, ENPP5, LBH, MIR100HG, PITX2, CYS1, HAPLN1, OSR2, HRH1, TRIB2, METTL4, MAP7D2, TNFRSF1B, IFT70B, ELOVL4, LTBP2, MIGA1, NEDD4, PRRT2, GREM2,
DISP2, ZFPM2, MAP1B, PHF10, IFT88, SECISBP2, IGDCC4, FZD2, FZD6, NOG, TM6SF1, B3GALT2, THBS1, STX3, SLC16A4, PCDHA1, ADAMTS1, PPP1R14A, SUCO, ZNF469, HTR2B, ARSJ, RASL11A, HMCN1, AGTRAP,
THBS3, DNAJC18, CNN1, TAGLN, SNAI1, LCOR, KCNMB4, CEMIP2, BCAS4, FMO2, CITED2, PCDH10, KCNT2, TPD52L1, MAFF, ARRDC2, SAA2, ACTC1, EID3, NR3C2, SLC2A14, CREBRF, FAM13C, ITPRIP, LDLRAD4,
NCEH1, SMOC2, CXCL8, CNTNAP1, CD200, CDKN2D, OXTR, SLC46A3, IMPA2, JAM2, TDRD7, CYFIP2, LOXL1-AS1, MIR503, RAMP1, HCP5, CCDC68, SERTAD4, PGM2L1, KCND2, KHNYN, KCNK6, ITGA5, HOXC13, TFPI,
SERTAD4-AS1, CLEC2B, SMAD7, TXNIP, VEGFC, STK11IP, KCNS3, FGF7P3, TEK, H19, ANO3, DLX2, MFSD6, CIMAP3, DLEU2, IL15, CCN1, CXCL6, B3GALNT1, MIR31HG, GGT5, EVA1C, ANKRD33B, CXCL1, CHAC1,
KCNE4, SYT11, OSBPL5, DNM1, WFDC1, MAGEL2, NOX4, CCN2, COL8A1, DNAJB4, NME7, LMBR1L, ANKRD1, ALOX5AP, PRSS12
